Gene set: CRCGN017_MCF10A.WT.HP_24H:A03
Species: Homo sapiens
Database: Harmonizome dataset Carcinogenome Chemical Perturbation Carcinogenicity Signatures
Description: DMSO perturbation at 24 h in MCF10A.WT.HP (Carcinogenome)
Set type: small molecule perturbation
Association: gene-small molecule perturbation associations by differential expression of gene following small molecule perturbation
Measurement: gene expression by L1000 assay

Increased expression (31):
- CXCR4 (C-X-C motif chemokine receptor 4)
- PTGS2 (prostaglandin-endoperoxide synthase 2)
- ADO (2-aminoethanethiol dioxygenase)
- SNAP25 (synaptosome associated protein 25)
- DDX42 (DEAD-box helicase 42)
- STAT5B (signal transducer and activator of transcription 5B)
- SLC37A4 (solute carrier family 37 member 4)
- SRC (SRC proto-oncogene, non-receptor tyrosine kinase)
- MAP7 (microtubule associated protein 7)
- RRS1 (regulator of ribosome synthesis 1)
- PLSCR1 (phospholipid scramblase 1)
- CNRIP1 (cannabinoid receptor interacting protein 1)
- ACAA1 (acetyl-CoA acyltransferase 1)
- FIS1 (fission, mitochondrial 1)
- RUNDC3B (RUN domain containing 3B)
- TBX2 (T-box transcription factor 2)
- RBKS (ribokinase)
- CSNK1G3 (casein kinase 1 gamma 3)
- SLC25A2 (solute carrier family 25 member 2)
- CSTF3 (cleavage stimulation factor subunit 3)
- CNPY3 (canopy FGF signaling regulator 3)
- ASXL1 (ASXL transcriptional regulator 1)
- RNF19A (ring finger protein 19A, RBR E3 ubiquitin protein ligase)
- HP1BP3 (heterochromatin protein 1 binding protein 3)
- ZBTB35 (zinc finger and BTB domain containing 35)
- TMOD3 (tropomodulin 3)
- GRAMD1B (GRAM domain containing 1B)
- PLAC8 (placenta associated 8)
- MAPK6 (mitogen-activated protein kinase 6)
- SIRAL2 (SIR2 antiphage like 2)
- IKZF5 (IKAROS family zinc finger 5)

Decreased expression (55):
- PCCB (propionyl-CoA carboxylase subunit beta)
- ENOPH1 (enolase-phosphatase 1)
- PFN1 (profilin 1)
- UFM1 (ubiquitin fold modifier 1)
- TXNDC9 (thioredoxin domain containing 9)
- GDF15 (growth differentiation factor 15)
- NVL (nuclear VCP like)
- TENT4A (terminal nucleotidyltransferase 4A)
- NT5DC2 (5'-nucleotidase domain containing 2)
- KRT14 (keratin 14)
- WASHC4 (WASH complex subunit 4)
- PSMB8 (proteasome 20S subunit beta 8)
- MSMO1 (methylsterol monooxygenase 1)
- IPO13 (importin 13)
- RAI14 (retinoic acid induced 14)
- FOLR3 (folate receptor gamma)
- PRR36 (proline rich 36)
- ARG2 (arginase 2)
- BARX1 (BARX homeobox 1)
- DEGS1 (delta 4-desaturase, sphingolipid 1)
- ZNG1A (Zn regulated GTPase metalloprotein activator 1A)
- SCFD1 (sec1 family domain containing 1)
- MEGF6 (multiple EGF like domains 6)
- NFKBIE (NFKB inhibitor epsilon)
- LOC102724652 (crystallin alpha A2)
- C8G (complement C8 gamma chain)
- GH1 (growth hormone 1)
- KIFBP (kinesin family binding protein)
- NDUFA9 (NADH:ubiquinone oxidoreductase subunit A9)
- ALAS1 (5'-aminolevulinate synthase 1)
- APMAP (adipocyte plasma membrane associated protein)
- GPR31 (G protein-coupled receptor 31)
- ZNF274 (zinc finger protein 274)
- ARID5A (AT-rich interaction domain 5A)
- RLN2 (relaxin 2)
- INHA (inhibin subunit alpha)
- CCNJL (cyclin J like)
- TRAPPC6A (trafficking protein particle complex subunit 6A)
- ALOX15B (arachidonate 15-lipoxygenase type B)
- SMPDL3B (sphingomyelin phosphodiesterase acid like 3B)
- VPS33A (VPS33A core subunit of CORVET and HOPS complexes)
- ZNF268 (zinc finger protein 268)
- GH2 (growth hormone 2)
- RASAL1 (RAS protein activator like 1)
- KPLCE (KPRP N-terminal and LCE C-terminal like protein)
- SIX6 (SIX homeobox 6)
- MAP4K2 (mitogen-activated protein kinase kinase kinase kinase 2)
- LOC102724560 (cystathionine beta-synthase like)
- CSHL1 (chorionic somatomammotropin hormone like 1)
- POMC (proopiomelanocortin)
- ORAI3 (ORAI calcium release-activated calcium modulator 3)
- BPHL (biphenyl hydrolase like)
- HBG1 (hemoglobin subunit gamma 1)
- FSHB (follicle stimulating hormone subunit beta)
- ZNF91 (zinc finger protein 91)
